Gene list: Up-regulated Genes In Dorsal Root Ganglia Of Dox Treated FRDAkd Mice At 20 Wk GSE98790
Species: Mus musculus
Database: Enrichr library HDSigDB Mouse 2021
Study: GSE98790
Set type: gene signatures collected for Huntington's disease research
Resource: https://www.hdinhd.org/

Genes (20):
- Aldh1a3 (aldehyde dehydrogenase family 1, subfamily A3)
- C1qb (complement component 1, q subcomponent, beta polypeptide)
- C1qc (complement component 1, q subcomponent, C chain)
- Cfl1 (cofilin 1, non-muscle)
- Clec7a (C-type lectin domain family 7, member a)
- Col15a1 (collagen, type XV, alpha 1)
- Csrp2 (cysteine and glycine-rich protein 2)
- Ctss (cathepsin S)
- Emid1 (EMI domain containing 1)
- Gpnmb (glycoprotein (transmembrane) nmb)
- Mmp12 (matrix metallopeptidase 12)
- Mmp2 (matrix metallopeptidase 2)
- Ms4a7 (membrane-spanning 4-domains, subfamily A, member 7)
- Ogfr (opioid growth factor receptor)
- P2ry14 (purinergic receptor P2Y, G-protein coupled, 14)
- Steap4 (STEAP family member 4)
- Trem2 (triggering receptor expressed on myeloid cells 2)
- Trmt6 (tRNA methyltransferase 6)
- Tyrobp (TYRO protein tyrosine kinase binding protein)
- Usp18 (ubiquitin specific peptidase 18)
